Retinoic acid 444795 human GSE23702 sample 3233
Homo sapiens, Enrichr library Drug Perturbations from GEO

Study: GSE23702
Set type: genes differentially expressed after treatment with a drug or compound
Resource: http://www.ncbi.nlm.nih.gov/geo/

Up-regulated or higher (260):
ABCA1, ABHD2, ACSS2, ADA, ADD3, ADGRE3, ADGRG3, AGO1, ALAS1, ALDOC, ALOX5AP, ANXA5, AOC1, APBB1IP, APLP2, AQP9, ARAP1, ARAP3, ARHGAP12, ARHGAP30, ARHGAP9, ASB2, ASPNAT, ASRGL1, ATG16L2,
B2M, B4GALT1, BHLHE40, BPI, BRI3, C1RL, CCDC88B, CCL2, CCL24, CCL4, CCR1, CD101, CD300A, CD300LB, CD38, CD52, CEACAM1, CEBPB, CEBPE, CES1, CFP, COTL1, CRISP3, CSF3R, CTSD,
CTSS, CTSZ, CXCL8, CXCR2, CXCR4, CXCR5, CYBA, CYBB, CYFIP2, CYP4F3, DAAM2, DAPK2, DAPP1, DDIT4, DDX60L, DEFA3, DEFA4, DHRS3, DRAM1, DUSP6, DYSF, EHD1, EPAS1, ERAP2, FAM20C,
FBP1, FCER1G, FERMT3, FFAR2, FFAR3, FGR, FKBP2, FLOT1, GCA, GM2A, GNG2, GPR160, GPR34, GRN, GUSB, HCLS1, HIC1, HK3, HLA-A, HLA-B, HLA-C, HLA-E, HLA-F, HLA-G, HLA-H,
HLA-J, HPCAL1, ICAM1, ICAM3, ICAM4, IFI35, IFI6, IFIT2, IFIT5, IFITM10, IFNGR1, IL10RA, IL10RB, INSIG2, IRF1, ITGA6, ITGAM, ITGAX, ITGB2, ITGB7, ITPR2, IVNS1ABP, JAML, KCNH4, KIAA0513,
LAMB3, LFNG, LGALS3BP, LGALS9, LGALS9C, LILRA5, LINC01002, LOC653653, LOC654342, LRG1, LRRC25, LRRC32, LRRK2, LSP1, LY6E, MALAT1, MANBA, MAPKAPK2, MCEMP1, MDK, MERTK, MGST2, MICOS10, MIR125B1, MMP8,
MYO1F, NAGA, NCF1, NCF2, NCOA3, NDRG1, NDUFA13, NINJ2, NLRC4, OAS1, OAS3, OGFR, P2RY13, P4HA1, PADI2, PADI4, PAK1, PALLD, PARP14, PARP9, PDCD4, PFKFB4, PGA3, PIK3CG, PIM1,
PKN1, PLAAT4, PLCB2, PLEK, POR, PPP1R9B, PRAM1, PRDX5, PSAP, PSMB10, PSMB8, PSMB9, PTGES, PTGS1, RARB, RCSD1, RGS1, RHBDD2, RNA28S5, RNU5D-1, ROR2, RPPH1, S100A8, SAMD9L, SELL,
SELP, SEMA6B, SERPINB1, SERPINB2, SIRPA, SLA, SLC2A3, SLC2A5, SLC44A1, SLCO5A1, SLFN5, SMOX, SNORA21, SNORA73A, SNORD115-1, SNORD115-16, SNORD115-17, SNORD115-19, SNORD115-20, SNORD115-22, SNORD115-24, SNORD115-25, SNORD115-26, SNORD115-36, SNORD115-39,
SNORD115-43, SNORD115-44, SNORD115-5, SNORD115-6, SNORD115-7, SNORD115-9, SNRPN, SPP1, SREBF1, SSTR5-AS1, STARD4, STING1, TAP1, TGM2, THEMIS2, TLDC2, TMC8, TMEM156, TNFAIP2, TNFRSF14, TRIM54, TSPAN14, TXNIP, TYK2, UBA7,
UBE2M, UIMC1, USP17L2, USP17L6P, USP17L9P, VEGFB, VSIR, WSB2, ZNF385A, ZNF595

Down-regulated or lower (340):
ABHD5 ADI1 AFF2 AFG2A AHNAK ALCAM ALDH5A1 ALMS1 ANAPC10 ANKRD12 ANPEP APOO ARSK ASGR2 ASS1 ATF7IP2 ATG2B ATMIN ATP5MC1 ATXN7L1 BBS10 BCL11A BCL2 BEND3 C15orf61
C18ORF21 C18orf54 CA2 CA8 CBLL1 CCDC26 CCDC34 CCDC66 CCDC86 CCNE2 CCNT1 CDC42EP3 CDK6 CENPE CENPH CENPQ CENPU CEP83 CHAC2 CHML CHORDC1 CHRNA5 CHST11 CLEC5A CMSS1
COX16 CRTC3 CSPP1 CST7 CTNNAL1 CTSG CTSH CTSW CYB5D1 CYP1B1 CYP2R1 CYTL1 DCAF17 DCUN1D4 DDHD1 DDIAS DENND11 DMAC1 DNAAF2 DOCK10 DRC8 DSCC1 DTD2 DUSP10 E2F5
EBAG9 EBF3 ELOVL3 EPX ERI1 ESCO2 EXOC6B FAM216A FAM86C1P FARS2 FASTKD3 FBN2 FBXO16 FCHSD2 FDXACB1 FERMT1 FIRRM FLJ36840 FNTB GAS5 GEMIN5 GINS2 GLMN GNG4 GPAM
GPR85 GSAP GTF2A2 GTF2H1 GTPBP10 HACD2 HDC HOMER1 HSPA4L HVCN1 HYLS1 IFT57 IKZF5 IL17RA ILF3-DT INPP5A KCNQ5 KIF15 KIF20B KLRA1P LHFPL6 LMLN LOC100287934 LOC728323 LRRC37B
LRRC8B LRRC8C LSM5 LYRM7 LYZ MACIR MANEA MAP7D3 MCAM METTL1 MGST1 MGST3 MIMS1 MIR142 MIR155HG MIR15A MIR186 MIR19B1 MIR600HG MIR9-2HG MLH3 MLLT3 MMP2 MMP9 MNAT1
MND1 MOK MORN2 MRC2 MRPL13 MRPL35 MRPL40 MRPS11 MS4A3 MT1F MT2A MTARC1 MYO9A NAF1 NARS2 NCS1 NDUFAF5 NDUFB6 NLN NOC3L NOL7 NPIPB9 NPM3 NQO1 NT5DC2
NT5DC3 NUDT7 OCLM OCR1 OTUD6B OXNAD1 P2RY2 PACRGL PAK1IP1 PALS2 PARGP1 PARPBP PCGF6 PDE3B PEA15 PFKM PGAP1 PHACTR4 PHLPP2 PIBF1 PIGW PIK3C2A PIK3R4 PINX1 PMS1
POLE2 POLR1B POLR3G POP4 PPP1R12B PRG2 PRPS2 PRXL2C PTPRE PUS7 RAB27B RAB3C RAD54B RALGAPA1 RASAL2 RBBP9 RBP4 RDH10 RET RHEX RIDA RIOX2 RNASE2CP RNF125 RNF130
ROPN1L RPAP2 RPGRIP1L RPP21 RPP38 RPP40 RSU1 RTKN2 RWDD4 SACS SASS6 SCARNA9L SCFD2 SDC2 SERF1A SERINC5 SETMAR SGO1 SGO2 SHLD2P1 SIRAL1 SLC10A5 SLC1A4 SLC25A19 SLC39A14
SLC7A11 SLC7A2 SND1-IT1 SNORA13 SNORA16A SNORA20 SNORA23 SNORA24 SNORA38B SNORA3A SNORA4 SNORA50A SNORA61 SNORA71D SNORA74A SNORA75 SNORD13P3 SNORD14C SNORD14E SNORD15A SNORD36A SNORD36B SNORD41 SNORD4A SNORD4B
SNORD5 SNORD51 SNORD58A SNORD74 SNORD78 SNORD79 SNORD80 SPARC SPATA9 SPDL1 SPHAR SPICE1 SRRD STAMBPL1 STK17B STRADB TAF2 TAF4B TAF9B TAS2R14 TAS2R31 TAS2R4 TAS2R50 TBC1D19 TBL1X
TENT4B TENT5C TMEM254 TNFSF10 TRAK2 TRIM13 TRNT1 TSLIG1 TULP3 UBR3 UBXN8 UFSP2 URB2 USP13 UTP15 UTP20 VANGL1 VIM VTRNA1-1 VTRNA1-3 WDR3 WRN WT1-AS ZBTB11 ZC3HAV1L
ZEB2 ZNF138 ZNF146 ZNF271P ZNF280C ZNF398 ZNF43 ZNF473 ZNF480 ZNF566 ZNF597 ZNF675 ZNF681 ZNF737 ZRANB3
